Gene list: LJP006 A375 24H-AZD-7762-0.12
Species: Homo sapiens
Database: Enrichr library LINCS L1000 Chem Pert
Set type: genes differentially expressed after treatment with a drug or compound
Resource: https://clue.io/

Up-regulated or higher (120):
DHRS2 CCND2 ASS1 ABCA1 RELB PTGER4 H2BC5 IER2 TUFT1 SNAI2 MCL1 NUPR1 TRIAP1 THBS2 CREM FOSL2 TNFAIP3 SPRY1 ABAT TRIB3 BTG1 BEX4 ZNF331 IER5 STAT1
RGS16 OGT NFKBIA MAFF ABHD4 FOS SIK1 JUNB SNHG32 TLE4 PDCD4 SLC30A1 CX3CR1 RSL1D1 ATF3 ZMAT3 MTSS1 H2BC12 RPS27L CCL2 H2BC12L PPM1D ZFP36L2 CXCL10 TOB1
DDIT3 SLC7A7 KLF4 CEBPB FHL2 BIRC3 TRIM22 PHLDA3 ZFP36 ANKRA2 CD55 GADD45A NR4A3 PCDH9 TIGAR CDKN1A MIR22HG EFNA1 ARID5B TAF1D SOD2 ICAM1 MYC PPP1R15A COL4A5
FAS YPEL5 FDXR TNFSF4 PLK3 FOSB ZBTB18 NR4A2 ASNS BTG2 PSAT1 HBEGF SESN1 EGR1 TP53I3 TESC DUSP1 DEPTOR GEM NINJ1 PTP4A1 GDF15 DYRK3 CLK4 CCL20
DUSP14 NR4A1 PMAIP1 EGR2 ITM2A CCN1 EGR3 PEG3 OSR2 ISCU ACTA2 H2AC6 CITED2 IFRD1 APOD PDGFA TNFRSF10B JUN DDB2 RHOB

Down-regulated or lower (56):
ALDH1A3, ANPEP, AQP3, AUTS2, CCNA2, CCNF, CD59, CDC45, CDH3, CEACAM1, CEACAM5, CEACAM6, COL1A2, COL3A1, COL4A2, CXCL14, DNASE1L3, EDNRB, EIF1AY, FAM3C, FGFR1, FLNA, FSTL1, HBB, HMGA2,
HOXB2, HSPA8, IDO1, KCTD12, KIF20A, LMNB1, LOX, LPCAT1, LYPD1, MALL, MAP1B, MEX3D, MMP1, NFATC3, NT5DC2, PCK1, PI3, PLBD1, S100A7, SEPTIN9, SLC16A3, SLC27A2, SLC5A3, TGFA, TGM2,
TIAM1, TIMP3, TM4SF1, TPM1, TUBB, WWTR1
